Organism: Homo sapiens
Source: Harmonizome dataset LINCS L1000 CMAP Signatures of Differentially Expressed Genes for Small Molecules
Set type: small molecule perturbation
Association: gene-small molecule associations by differential expression of gene following small molecule perturbation
Measurement: gene expression by L1000 assay

Increased expression (64):
- 1060P11.3
- ADA2 (adenosine deaminase 2)
- ADGRA2 (adhesion G protein-coupled receptor A2)
- ADH1B (alcohol dehydrogenase 1B (class I), beta polypeptide)
- ADIRF (adipogenesis regulatory factor)
- AEBP1 (AE binding protein 1)
- ANXA4 (annexin A4)
- AQP1 (aquaporin 1 (Colton blood group))
- BLNK (B cell linker)
- BTG2 (BTG anti-proliferation factor 2)
- CCL20 (C-C motif chemokine ligand 20)
- CD24 (CD24 molecule)
- CDH1 (cadherin 1)
- CES1 (carboxylesterase 1)
- CFB (complement factor B)
- CFH (complement factor H)
- CILP (cartilage intermediate layer protein)
- CLIP3 (CAP-Gly domain containing linker protein 3)
- CLU (clusterin)
- COL1A2 (collagen type I alpha 2 chain)
- COL3A1 (collagen type III alpha 1 chain)
- CP (ceruloplasmin)
- CPA3 (carboxypeptidase A3)
- CPM (carboxypeptidase M)
- CRABP2 (cellular retinoic acid binding protein 2)
- CRIP2 (cysteine rich protein 2)
- CST6 (cystatin E/M)
- CYP4B1 (cytochrome P450 family 4 subfamily B member 1)
- DPP4 (dipeptidyl peptidase 4)
- EGFL6 (EGF like domain multiple 6)
- EGR1 (early growth response 1)
- EIF5A (eukaryotic translation initiation factor 5A)
- FGB (fibrinogen beta chain)
- FGFR3 (fibroblast growth factor receptor 3)
- FGG (fibrinogen gamma chain)
- GLUL (glutamate-ammonia ligase)
- GPX3 (glutathione peroxidase 3)
- GSN (gelsolin)
- H1-2 (H1.2 linker histone, cluster member)
- IGFBP2 (insulin like growth factor binding protein 2)
- IL1R1 (interleukin 1 receptor type 1)
- ISYNA1 (inositol-3-phosphate synthase 1)
- KRT19 (keratin 19)
- KRT4 (keratin 4)
- LDB2 (LIM domain binding 2)
- MGP (matrix Gla protein)
- NUPR1 (nuclear protein 1, transcriptional regulator)
- OLFML3 (olfactomedin like 3)
- ORM1 (orosomucoid 1)
- PDGFRA (platelet derived growth factor receptor alpha)
- PLA2G2A (phospholipase A2 group IIA)
- PRKAR2B (protein kinase cAMP-dependent type II regulatory subunit beta)
- RARRES2 (retinoic acid receptor responder 2)
- RNASE1 (ribonuclease A family member 1, pancreatic)
- SCNN1A (sodium channel epithelial 1 subunit alpha)
- SERPINF1 (serpin family F member 1)
- SERPING1 (serpin family G member 1)
- SULF1 (sulfatase 1)
- SUSD4 (sushi domain containing 4)
- TCF4 (transcription factor 4)
- TDO2 (tryptophan 2,3-dioxygenase)
- TNS1 (tensin 1)
- UCHL1 (ubiquitin C-terminal hydrolase L1)
- ZSCAN18 (zinc finger and SCAN domain containing 18)

Decreased expression (51):
- ACTN1 (actinin alpha 1)
- AKAP8 (A-kinase anchoring protein 8)
- AURKA (aurora kinase A)
- BASP1 (brain abundant membrane attached signal protein 1)
- CALML5 (calmodulin like 5)
- CDC25A (cell division cycle 25A)
- CDC25B (cell division cycle 25B)
- CNOT4 (CCR4-NOT transcription complex subunit 4)
- DNAJB1 (DnaJ heat shock protein family (Hsp40) member B1)
- DUSP4 (dual specificity phosphatase 4)
- EEIG1 (estrogen-induced osteoclastogenesis regulator 1)
- EXOSC4 (exosome component 4)
- FABP5 (fatty acid binding protein 5)
- FEN1 (flap structure-specific endonuclease 1)
- FOSL1 (FOS like 1, AP-1 transcription factor subunit)
- GRWD1 (glutamate rich WD repeat containing 1)
- HSPA1A (heat shock protein family A (Hsp70) member 1A)
- HSPA8 (heat shock protein family A (Hsp70) member 8)
- IDI1 (isopentenyl-diphosphate delta isomerase 1)
- IRS2 (insulin receptor substrate 2)
- JMJD6 (jumonji domain containing 6, arginine demethylase and lysine hydroxylase)
- KEAP1 (kelch like ECH associated protein 1)
- KRT14 (keratin 14)
- KRT6B (keratin 6B)
- KRT7 (keratin 7)
- MAFF (MAF bZIP transcription factor F)
- MLLT11 (MLLT11 transcription factor 7 cofactor)
- NRIP1 (nuclear receptor interacting protein 1)
- NRN1 (neuritin 1)
- PDE4B (phosphodiesterase 4B)
- PTX3 (pentraxin 3)
- PUF60 (poly(U) binding splicing factor 60)
- RCN1 (reticulocalbin 1)
- RGS2 (regulator of G protein signaling 2)
- RHOF (ras homolog family member F, filopodia associated)
- S100P (S100 calcium binding protein P)
- SACS (sacsin molecular chaperone)
- SERPINB5 (serpin family B member 5)
- SLC7A11 (solute carrier family 7 member 11)
- SMURF2 (SMAD specific E3 ubiquitin protein ligase 2)
- SPOCK1 (SPARC (osteonectin), cwcv and kazal like domains proteoglycan 1)
- SPRY2 (sprouty RTK signaling antagonist 2)
- SRGN (serglycin)
- TCN1 (transcobalamin 1)
- TFB2M (transcription factor B2, mitochondrial)
- TIMM9 (translocase of inner mitochondrial membrane 9)
- TIPARP (TCDD inducible poly(ADP-ribose) polymerase)
- TM4SF1 (transmembrane 4 L six family member 1)
- TNFRSF10B (TNF receptor superfamily member 10b)
- TUBB2B (tubulin beta 2B class IIb)
- UAP1 (UDP-N-acetylglucosamine pyrophosphorylase 1)

Gene list: BRD-U00779237_-666_A375_6.0_h_10.0_um
